# Increased drug resistance in KBM-7, Etoposide 130.0 nM

Organism: Homo sapiens
Source: BioGRID ORCS
Library: Human CRISPR Knockout Pooled Libraries (Enriched Sub-pools) (CRISPRn, knockout, Cas9)
Format: Pool, positive selection
Genes scored: 7114
Analysis: Kolmogorov-Smirnov
Hit criterion: Score.1 (Log10 (Corrected p-Value)) > 1.3
Study: Wang T (2014), PMID 24336569

Phenotypic readout: cell proliferation|The threshold used to determine significant genes is -log10(corrected p-value)>1.3

Hits (5):
- TOP2A (DNA topoisomerase II alpha): Log10 (Corrected p-Value) 4.13
- CDK6 (cyclin dependent kinase 6): Log10 (Corrected p-Value) 4.12
- TAF3 (TATA-box binding protein associated factor 3): Log10 (Corrected p-Value) 1.76
- MYB (MYB proto-oncogene, transcription factor): Log10 (Corrected p-Value) 1.76
- RPL36 (ribosomal protein L36): Log10 (Corrected p-Value) 1.73

Cells: KBM-7 (Chronic Myeloid Leukemia Cell Line)
Setup: Drug Exposure, 12 Days, Etoposide 130.0 nM
Phenotype: response to chemicals
